Organism: Homo sapiens
Source: Harmonizome dataset Carcinogenome Chemical Perturbation Carcinogenicity Signatures
Set type: small molecule perturbation
Association: gene-small molecule perturbation associations by differential expression of gene following small molecule perturbation
Measurement: gene expression by L1000 assay

Increased expression (62):
SNAP25, CCL2, MAMLD1, ABHD6, E2F2, STMN2, TBX2, AMDHD2, CERK, OLFM1, SCG3, SNAP91, ATP6V1G2, RPH3A, NSG2, DUSP11, EIF1AY, VSNL1, GABRG2, PPP2CA, SV2B, SYN1, GNG3, KDM5D, NEFL,
GABRA1, CACNB2, NEFM, CDH10, CALCB, RBFOX1, NSG1, PCSK2, ADGRB3, NMNAT2, SLC12A5, MLLT11, ACTL6B, ATP1A3, PNOC, RUNDC3B, TMEM43, MKKS, SLC17A7, ASTN1, GLRB, FRRS1L, SDAD1, ATP6V1B2, TAGLN3,
NMI, LGI1, IMMT, JAKMIP2, NEUROD6, BRINP2, USP9Y, IARS2, CBLN1, CARTPT, GRIA2, ELAVL4

Decreased expression (30):
- AKR7A2 (aldo-keto reductase family 7 member A2)
- AKR7A3 (aldo-keto reductase family 7 member A3)
- COG7 (component of oligomeric golgi complex 7)
- DHRS7 (dehydrogenase/reductase 7)
- GDF15 (growth differentiation factor 15)
- CDC20 (cell division cycle 20)
- S100A8 (S100 calcium binding protein A8)
- MSMO1 (methylsterol monooxygenase 1)
- LINC02762 (long independently transcribed non-coding RNA 2762)
- TRMT2B (tRNA methyltransferase 2B)
- RAI14 (retinoic acid induced 14)
- COTL1 (coactosin like F-actin binding protein 1)
- MSN (moesin)
- IGFBP7 (insulin like growth factor binding protein 7)
- NGRN (neugrin, neurite outgrowth associated)
- RNF125 (ring finger protein 125)
- SMC1A (structural maintenance of chromosomes 1A)
- PSIP1 (PC4 and SRSF1 interacting protein 1)
- TENT4A (terminal nucleotidyltransferase 4A)
- ATP8B1 (ATPase phospholipid transporting 8B1)
- LDLRAP1 (low density lipoprotein receptor adaptor protein 1)
- ZNF652 (zinc finger protein 652)
- PLAGL1 (PLAG1 like zinc finger 1)
- TCF7L1 (transcription factor 7 like 1)
- C1QBP (complement C1q binding protein)
- SLC44A4 (solute carrier family 44 member 4)
- CAPZB (capping actin protein of muscle Z-line subunit beta)
- MAGT1 (magnesium transporter 1)
- PRRG4 (proline rich and Gla domain 4)
- SPAG1 (sperm associated antigen 1)

Set: CRCGN017_MCF10A.WT.HP_24H:A04
DMSO perturbation at 24 h in MCF10A.WT.HP (Carcinogenome)
